Organism: Homo sapiens
Source: CM4AI KOLF21J CRISPRi Gene Perturbation Atlas, Harmonizome

Up-regulated genes (213):
NOS3, CTXND1, EPHA4, ERICH3, IFITM5, SH2D7, CHIT1, MARCOL, NOMO2, PPM1B, PDILT, PSCA, BCL11B, ATP13A1, THTPA, KRT23, P2RX2, RASA1, IL22RA1, UBA7, ALOX15, GASK1B, TSGA10IP, TXNDC2, FAM86B2,
GPR137C, FEZ1, SOWAHB, SMIM31, GAL3ST2, SDHC, ZACN, LUC7L2, SLX1B, MAGEB10, UQCRH, MAST4, LRRC36, GRHL2, DEPP1, DCLK3, WBP2NL, KHK, PLAC8, LRG1, NMI, ITGAD, SERPINC1, GGN, SLC18A3,
C9, OSR2, SYNE3, S100A5, TMX3, MISP, CXCR5, ALPL, OOSP3, PPP1R14D, CYP4A22, ROPN1B, TKTL1, TFDP2, FLNC, TRIM75, STMND1, KCNV1, MS4A12, MYMK, PLA2G2E, MINAR1, TGM6, FBXO16, PEBP4,
SPDYA, CDC42BPB, CFAP276, CCDC177, CHRNB3, DDIT4, LAMP5, DCAF12L2, PRDX3, SPATA9, WFDC6, STK32B, ROPN1, SLC6A19, TMEM235, ZNF616, DGCR6, NPR3, PRDM12, MRPL55, C10orf67, PTRHD1, SRD5A2, TSKS, HS3ST6,
SYSRN, CELA1, OR1C1, PATE2, C9orf152, OR2T8, IGIP, SH3TC2, BPIFB1, TCIM, MOXD1, RAB3B, TSG101, L3MBTL3, LRRC56, SOX14, NMBR, AQP10, PROZ, GPR107, SIX2, CPA6, SAMD7, GFRAL, TBC1D28,
MARS1, SLC17A8, IRX1, AVPR1B, CBLN3, MAGEA12, MBOAT4, SLFN11, WWP1, DDI1, SLC6A13, SPHK1, SULT1B1, PLCH2, BANF2, INHBE, IFNGR2, GPR179, KLK6, TNFRSF9, ABCD2, KRT15, SMIM38, PCDHAC2, MEOX1,
CMTM5, RIMBP2, RAPGEF3, BLOC1S1, TTLL8, GTF3C5, RUFY4, AQP7, SARDH, PDE7B, RD3, ATP11A, NECTIN4, MUC12, IL37, MAPK10, UBXN10, MMP3, GBA3, BAG3, RGCC, PI15, SP7, TOMM20L, PCDHB1,
SLC25A3, TUBA3E, NOL3, PLA2G12B, THEMIS, SLC7A3, FAM180A, ANXA10, JAML, SPATS1, NR0B1, SLC4A1, TMIGD3, EMX2, TBC1D9, IRF8, PTPRH, GABBR2, DERPC, BHLHA9, MNX1, NT5C1A, BBS1, MROH5, ZBTB4,
RBMS3, FATE1, FCMR, LARP1, LURAP1L, TBPL2, POU3F3, SLC26A9, NR1H4, ECM1, SLC10A4, AMIGO3, MCEE

Silenced gene: SNAI3
